# Neomycin-56 mg/kg in Corn Oil-Rat-Liver-0.25d

Organism: Rattus norvegicus
Source: Enrichr library DrugMatrix
Set type: genes differentially expressed in rat or human cells and tissues after a compound
Resource: https://ntp.niehs.nih.gov/drugmatrix/

Up-regulated or higher (318):
Tmem223, Acadm, Zfp330, Hprt1, Apoe, Mrpl17, Acox2, Atp6v0b, Mrpl15, Dnaja2, Psma4, Mterf4, Serpina3c, Tmem256, Itpa, Alad, Slc2a2, Sf3b2, Orm1, Psmb10, Unc50, Rps6, Rcl1, Stbd1, Dhrs1,
Clk4, Plekhf1, Adi1, Ddx1, Arpin, Psmd3, Btf3, Fads2, Cd302, Rpl12, Cela1, Hao2, Hspa8, Yipf1, Pigu, Naxe, Gc, Dram2, Slc25a33, Slc10a1, Gadd45a, Lrp1, Tram1, Atp6v1c1, Stmp1,
Nupr1, Cisd1, RGD1561181, Uxt, Dsp, Fmo5, Gda, Ndufa5, Nit2, Lamtor1, Lrp11, Mgst1, Nubp1, Slc22a7, Adh1c, Timm10, Atp5mc2, Tmem97, Pigr, Pon1, Pkdcc, Slc25a20, Mpnd, Ube2v2, Gamt,
Mtarc2, Selenop, Eif2s1, Prodh2, Rnls, Slc22a18, Pgam1, Ppa1, Acadvl, Sephs2, Mat2b, Cstb, Nedd4, Cbr4, C9, Ppp1r3c, Mrpl53, Timm13, Crem, Utp3, Creg1, Haao, Sdhb, Ldha, Psmg1,
Sft2d1, Gadd45gip1, G0s2, Bri3, Cdo1, Mtarc1, Acadl, Gck, Cyp3a18, Ube2l6, Hadhb, Wdr12, Abcb11, Fcgrt, Zfp354a, Rack1, Bet1, Jagn1, Psme1, Tprg1l, Asgr2, Tns1, Cyp2a2, Cyb5a, Use1,
Tob2, Nsdhl, Dmac1, Ca5a, Nipsnap1, Ppp1cb, Vps25, Serpina10, Atp5mc3, Rpl23, Lamtor2, Polr2g, Bola1, Mfsd2a, Sod1, Slc31a2, Mrpl16, Hexa, Apoa2, Ntmt1, Cyp2e1, Fam98a, Rps15, Cd63, Kgd4,
Trappc6a, Pfdn5, Kiaa1191, Urod, Npc2, Rps10, Akr1d1, Fcna, Pex14, Tmem14c, LOC120101643, Atp5pb, Uso1, Ftcd, Mrps25, Eif4a1, Nr1i2, Pmvk, Dohh, Selenof, Lrig3, Mrps7, Khk, Acad8, Herpud1,
Rraga, C18h18orf32, Alb, Apcs, Pkp2, Serpind1, Sc5d, Ubxn6, Rtl8a, Gnmt, Mbl1, Trap1, Tcp1, Bzw1, Sub1, Aldh3a2, Wfdc2, Apoa1, Atp1b1, Klc4, Tyrobp, Cd14, Cmbl, Rdh16, Mvd,
Hacl1, Atp6v1h, Macroh2a1, RGD1565157, Map2k5, Hspb8, Txndc15, Nr0b2, Hmgcr, Echdc2, Ivns1abp, Spp2, Sertad1, Ndufb11, Gjb1, Folr1, Sdf2l1, Stac3, Vdac2, Sccpdh, Stap2, Grpel1, Vps29, Polg2, Ndufb8,
Fcf1, Urah, Sult1e1, Ube2b, Cyp2c22, Eif2s2, Pfkfb1, Pxmp4, F5, Mcee, Tbca, Egfr, Mpst, Pole4, Tmed7, Enpp2, Crym, Ldhal1, Cops4, RGD1563521, Puf60, Mrps23, Idi1, Rab11a, Aif1,
Ahcy, Fmo1, Copb2, Pemt, Pbld1, Copz2, Acaa2, Rpl6, Hsd17b6, Msmo1, Abhd14b, Psma6, Yrdc, Cox14, Pold4, Bsg, Amacr, Cyp2c6, Csad, Jade1, Sec11a, Glyatl2, Rbis, Cldn3, Hsd17b2,
Cox7a2l, Degs1, Jtb, Rbp1, Msrb1, Trir, Anpep, Usp2, Nedd8, Rheb, HSD3B, Comt, Txn1, Cp, Ubl4a, Gstt3, Ddc, Baat, RGD1564906, Dio1, Mrpl28, Mrpl9, Psmb7, Tnfsf12, Tmem50a,
Kdelr1, Serping1, Decr1, Lage3, Pfdn1, A2m, Dpys, Ttc1, Pnp, Mrps24, Tmem126a, Cib1, Htra1, Farsb, Ipo7, Sar1b, Babam2, Stat2

Down-regulated or lower (282):
Aadat, Abcc2, Abcc6, Acads, Acat1, Acox1, Acsl1, Adhfe1, Adora3, Adtrp, Agt, Aifm1, Akap4, Akr1c14, Aldh6a1, Amfr, Anapc5, Ang, Ankrd13c, Anp32a, Aox1, Apoa5, Apoc1, Apoo, As3mt,
Asgr1, Asic3, Atp5f1a, Atp5f1c, Atp5mc1, Atp5mf, Atrn, Avpr1a, Azgp1, Bach1, Bckdhb, Bkgd, Bmp1, C13h1orf115, C1s, C2, C3, C8b, Ca3, Canx, Ccl6, Cd74, Cdh1, Ceacam1, Cebpa,
Ces1c, Cfi, Chpt1, Clta, Cltc, Clu, Col18a1, Cops6, Cox7b, Cpq, Cpt1a, Crot, Cth, Cxcl12, Cyp1a2, Cyp2f4, Cyp3a23-3a1, Cyp4f6, Cyp8b1, Depp1, Dmgdh, Dstn, Ebpl, Ece1, Echs1,
Eci3, Ehhadh, Ei24, Enpp3, Ephx1, Esd, Etf1, Etfb, Ethe1, F10, Fabp1, Fabp7, Fads1, Fah, Fahd2a, Fam162a, Fbp1, Fbxw5, Fetub, Fgb, Fth1, Furin, Fzd5, G6pc1, Gbe1,
Gckr, Gdf15, Ghdc, Glod5, Glul, Gne, Grhpr, Gsr, Gsta2, Gstm1, Gsta3, H2az2, Hadh, Hal, Hhex, Hmga2, Hmgcs1, Hmgn1, Hnrnpk, Hnrnpm, Hp, Hpn, Hrg, Hsd17b10, Hspb3, Icam1,
Ifrd1, Insig2, Irak1, Itih3, Itih4, Ivd, Kank1, Katnbl1, Kcna2, Kctd6, Kmo, Kynu, Lamp2, Lcat, Lhfpl3, Lipc, LOC120102456, Lypla1, Mal2, Mif, Mocs1, Mpc1, Mrfap1, Mrps35, Mrps5,
Mst1, Mxd4, Myd88, Ndfip1, Ndufa3, Ndufb7, Ndufs2, Ndufv2, Nfe2l2, Ninj1, Nlgn2, Nme2, Nr1h3, Nrbp2, Nt5e, Nudt4, Oaf, Os9, Osgin1, Otc, P4hb, Pabir1, Park7, Pccb, Pck1,
Pdia3, Pdia4, Pecr, Peli1, Perp, Pex13, Pgap6, Pgrmc1, Plbd2, Pnrc1, Pon2, Popdc2, Ppp2cb, Ppp4r3a, Prdx1, Prelid1, Prph, Psma2, Psmb3, Psmb4, Psmd11, Psmd2, Ptgis, Pts, Pxmp2,
Rai14, Rbbp7, Rbm25l1, Rbm8a, Reln, Retsat, Rida, Rnase4, Rnaset2, Rnf10, Rnf130, Rpl10, Rpl29, Rpl32, Rpl35a, Rps11, Rps17, Rps5, Rps8, Rpsa, Sap18, Sars1, Sdc2, Sdcbp, Septin9,
Serpina3m, Serpina3n, Sert1, Shfl, Shmt2, Sigmar1, Skap2, Slc25a25, Slc25a30, Slc27a2, Slc37a4, Slco2b1, Smad5, Snw1, Sod2, Sparc, Srd5a1, Srsf5, Ssr3, St3gal6, Stard10, Stmn1, Sult1a1, Sult2a1, Swi5,
Tacr1, Tgoln2, Tm4sf4, Tm9sf2, Tmbim6, Tmed9, Tmem150a, Tmem176a, Tmem205, Tnf, Tpt1, Tsc22d1, Tspan31, Ubqln1, Ugdh, Ugp2, Ugt2b15, Unc5a, Upb1, Uqcrc2, Uqcrh, Vdac3, Vegfa, Vps51, Vtn,
Wbp1l, Wdr83os, Wsb2, Ybx3, Ywhah, Zfp36l1
